Organism: Homo sapiens
Source: Harmonizome dataset LINCS L1000 CMAP CRISPR Knockout Consensus Signatures
Set type: gene perturbation
Association: gene-gene associations by differential expression of gene A following perturbation of gene B
Measurement: gene expression by L1000 assay

Increased expression (250):
SLPI S100A8 S100A9 LTF LCN2 CXCL8 DNAJA3 CA2 KRT23 KLK10 ATF3 COG7 GABRP S100A7 SAT1 PI3 TNFSF10 FABP5 IL1RN BAMBI TACSTD2 TNNT1 XIC CTSD BCL2A1
KYNU SCGB2A1 CAMK2N1 ANXA1 PLK2 PDZK1IP1 ANXA3 CLTB TNIP1 CLDN8 STXBP2 NIBAN1 CEBPB EIF5A RGS10 TFRC HTRA1 ADM AKAP12 WWC1 TPM4 TNFAIP3 FXYD3 CDKN1A PHLDA1
NCF2 ALOX5AP ABLIM1 KLK7 PPP1R15A AK4 FN1 MUC5AC ACTN1 MUC5B HMGCS1 GPR137B MAFF ATP6V1D KRT7 RXYLT1 ATP6V1H GUCY2C TNFAIP2 CLDN7 PHLDA2 C3 SGK1 SERPINB2 LYN
SLC6A14 S100A10 HCK PAPSS2 RRAGD BEX3 CXCL2 PYCARD SNAI2 CHI3L2 MAFB MICAL2 SOD2 KLF2 CD55 PRSS8 ETHE1 JUNB CST1 MSMO1 RIPK2 PADI2 KRT17 CXCL3 BMP4
ANXA2P2 TCN1 CAPG MMP9 FABP4 CTSS RAB29 KLK11 PITX1 HSPH1 HMOX1 PPIF IER3 DEFA4 DSP CCNB1IP1 SLC5A6 S100A12 PMAIP1 BIRC3 LITAF CLEC11A LGALS1 PLAUR BPI
PFKP LINC00623 PECR RGS4 NPIPB3 NCALD LCP1 KRT14 RAB11FIP1 CSTB RAB5IF KRT5 ZYX SKAP2 GPSM3 POLDIP2 SSR3 APOBEC3B ARID4A KLK6 CXCL1 THBS2 SPHK1 SLC18A1 ACOT13
VEGFA MMP7 ATOX1 ARL8B RNF167 TSC22D1 TUBB2A LRIF1 ADAM8 MSMB MMP8 ITGAM NLRP2 CRABP1 GAL KRT10 FLNA NEU1 ADAT1 MME PLK1 MRPS33 NAMPT NDRG2 EMP3
MAP1LC3B MPO ADD3 BID CD59 COBL CSTA IL2RG PEG3 PRAME HACD1 GPRC5A GADD45A SPINT1 SMYD2 TARBP1 GSDME CNN2 OPTN WDR7 INHBB DHRS9 GADD45B GRAMD2B CST6
IL1B GCNT3 CD74 TUBA1A P2RX4 PLPP2 PIGP INHBA EPS8L1 ANXA2 AZGP1 CITED2 MNDA TSPO THEMIS2 PEA15 BASP1 RSL1D1 BCL3 RALA H2BC5 DAXX FAM171A1 COX5A ANXA11
KRT8 NOP16 ZC3H12A EGR2 PSMA7 RAB9A ELANE TRPV2 VAMP8 CSRP2 NR1H2 BAX EVI2A PROM1 UBFD1 STAM PPID FOXC1 ARL4C POLR2I ELF1 ARPC1B KLF5 KLF6 AQP5

Decreased expression (250):
SSBP2, RPS4Y1, EIF1AY, KDM5D, CXCL14, TXNIP, AGR2, SELENOP, PCP4, ADIRF, NOVA1, PPP1R3C, LUC7L3, HMGB1, MET, COL4A3, HMGB3, CTSZ, APLP2, LPCAT1, MAGED1, CD320, KANK2, IGFBP5, SLC24A3,
TSPAN13, BCHE, RNPS1, PBX1, CYFIP2, MAP7, HOXC10, RBPMS, LOXL1, MGP, ALDH2, CCL19, IL13RA2, PRDX2, GNG11, DCLK1, FHL1, AUTS2, DDX3Y, OGT, INPP5A, TXLNA, PIN1, CDC20, PTPN13,
ATP8A1, ZSCAN18, TYMS, HNRNPA2B1, MTCL1, FBN2, RAB40B, GPM6A, EFNB2, FAM13A, COL4A6, GRIA2, OGFOD3, SAP30, ITGA8, SPP1, MN1, CEBPA, KIF20A, CACNA2D2, PCSK1, FBXO5, ZNF318, DIXDC1, CXCL9,
AKR1C3, FBXO11, RERE, BTF3P11, TSPAN12, SLIT2, PROCR, HMGN5, POSTN, SLC3A1, ZBTB18, HOXB6, CLU, AKAP8, CYP2B6, GPSM2, SRSF1, OLFM1, SORL1, TIMM17B, DEFA5, CIT, HMGB2, XPO7, PDZRN4,
KANK1, ANP32E, SPRY1, MAOA, EDIL3, INSR, HGF, ELN, PNOC, PDGFD, SUV39H1, SFTPA2, HOXC6, REV1, SPRED2, TOP2A, PTPRD, RBM3, NLGN1, NPTX2, TARDBP, HMGN3, NTS, ABCC3, SDC3,
L1TD1, KCNE4, POU2AF1, SKP2, SLC39A6, TNS1, PRUNE2, C2CD5, FAM30A, MFAP4, BLNK, DKFZP586I1420, ACKR1, COL1A2, LDOC1, RAMP1, ID1, HNRNPA3, HELLS, COL2A1, DLGAP5, USP9Y, PDIA4, RRBP1, TBL1XR1,
FBXO3, PAX5, SCRG1, ATMIN, CEACAM5, CDK5RAP3, PAXIP1, IRX5, REG3A, HNRNPH3, SLC22A1, PDGFC, LEPR, COQ8A, STON1, ADAMTS3, FOXF1, IMPA2, BCLAF1, TBL1X, UAP1, LGR4, BTBD3, MZB1, ITGBL1,
EPHB2, APOA2, KLHDC2, PSMD11, PCF11, CKAP2, RCAN2, PLCB1, TAF9B, LMO3, ADCY9, SALL2, COLEC12, TKTL1, ZNF423, ZNF532, HNRNPR, MOXD1, PQBP1, ARHGAP29, RAD21, PYGL, SNX1, NUSAP1, PDE10A,
TMEM47, ID2, POLE2, TBC1D16, ABCB6, YTHDC2, POGLUT2, PNISR, TMEM106C, TENM1, NYNRIN, FBXL5, PSD3, FABP1, DPYD, SUSD5, PLS1, NUDT11, OTUD3, UGT2B17, SMARCC2, USP32P2, LGR5, CDK2, FGFR3,
HYOU1, FUCA1, ADGRG2, TACC3, UNC13B, ZNF443, E2F2, CD81, HGSNAT, FGFR2, STUB1, ALDH1A2, NAA40, PHTF2, B3GNT1, ACSL5, ZNF22, IL11RA, CNR1, COL4A5, MCM5, SCAF4, ADGRG6, DOCK1, KIF11

Gene list: CDKN1C
cyclin-dependent kinase inhibitor 1C (p57, Kip2). This gene is imprinted, with preferential expression of the maternal allele. The encoded protein is a tight-binding, strong inhibitor of several G1 cyclin/Cdk complexes and a negative regulator of cell proliferation. Mutations in this gene are implicated in sporadic cancers and Beckwith-Wiedemann syndorome, suggesting that this gene is a tumor suppressor candidate. Three transcript variants encoding two different isoforms have been found for this gene. [provided by RefSeq, Oct 2010] (NCBI Entrez Gene Database, 1028)
Link: https://ncbi.nlm.nih.gov/gene/1028
